# Cell-essential genes in SF295

Organism: Homo sapiens
Source: BioGRID ORCS
Library: Avana (CRISPRn, knockout, Cas9)
Format: Pool, negative selection
Genes scored: 17670
Analysis: CERES
Hit criterion: Score.2 (FDR) < 0.05
Study: Meyers RM (2017), PMID 29083409

To identify gene hits at an FDR < 0.05, ORCS estimated FDRs for the CERES Avana dataset using customized gold-standard positive and negative sets of genes. The custom positive set included genes essential in at least 90% of cell lines in both the CERES Avana dataset (PMID:29083409) and the 10 lines included in Bertomeu et al. (PMID:29038160). The custom negative set included genes essential in zero cell lines from one of the two datasets and in <=10% of the other dataset.

Hits (2220):
PSMA3 EEF2 POLR1C RAN POLR2L PSMA6 BUB3 RRM2 GINS2 SNRNP200 ESPL1 CDC123 AIRIM MYC PSMB3 SF3A1 RPL4 CCT3 GUK1 LSM2 LRR1 RUVBL1 SARS1 MASTL RPL37
UTP4 PSMA1 ETF1 NIP7 DBR1 PRPF19 RPS20 TXNL4A DPAGT1 FARSB SF3B3 RFC3 SRSF2 RNPC3 PRPF8 SNRPF COPB2 KPNB1 DONSON CDC45 EIF2S1 FEN1 PPWD1 PSMD14 RPL12
PSMD7 TBC1D3C VCP POLR3H PSMB4 DDB1 XAB2 PHF5A POLE2 SS18L2 POLR3A HSPA9 WEE1 ARL2 SNRPD1 CDC16 CDK1 RPS11 VPS25 SNRPD2 EIF1AD RACK1 SOD1 CCT4 RBM25
RPL27 RPS13 RPS16 RPS9 MIS18A PRELID1 TRMT112 WDR82 CDCA8 TARS1 RPP21 SF3A2 COPA DYNLRB1 GPN1 TIMM10 CLNS1A PSMA5 RPL7A PUF60 DAD1 SYS1 NUDT21 DHX37 CHAF1B
CHEK1 RNGTT PAFAH1B1 SBDS BMS1 CDK7 WDR43 RPL8 SCFD1 MED30 SPC24 KIF11 YARS1 FAU DYNC1I2 RRM1 RABGGTB RPL10A SNRPA1 XPO1 UTP15 RPL24 RFC2 LUC7L3 PDRG1
RPL27A NARS1 POLD3 EIF4A1 SF1 POP5 WDR18 MTOR POLR2I PSMA2 RPS29 SF3B4 AARS1 KARS1 ANKLE2 UBTF SMU1 CSNK2B TIMELESS CHMP4B TUBGCP2 RRP12 PCBP1 BUD31 LONP1
RPS17 WDR74 NEDD1 MMS22L CPSF1 NCAPG NCBP2 MED8 TAF1C RACGAP1 RPL9 UBR4 PSMB5 POLR2A SUPV3L1 TRIAP1 NELFB ZMAT2 PRPF38A MAK16 CIAO1 URB1 INTS11 ATP1A1 DHDDS
HAUS1 GGPS1 WDR77 IMP4 SNAPC5 POLR2J POLR2B ATP6V0C THAP1 HNRNPK RPL11 RPS6 RBM22 SDE2 SNAPC1 ATP6V1B2 RPS15A NOP10 DDX49 NUF2 MCM5 WDR5 CDC23 NOP56 PSMG4
GTPBP4 PSMA4 ECT2 YARS2 RPS3 XRCC6 U2AF1 ISCU RCC1 NOP58 PPP2R1A PCBP2 LYRM4 NEDD8 AURKB RUVBL2 ZPR1 COPS5 RPL32 NOP2 SSRP1 EIF2B2 NOP16 OSGEP CHMP2A
PSMB2 TRAPPC1 DDX55 MTREX DNAJC17 FBL RPL23 SRP14 NFS1 DUT PSMD4 TINF2 ATP6V1A CPSF4 COPB1 SF3B5 HEATR1 DTL TRNT1 RPS24 PRMT1 TSR1 SNRPB RSL24D1 NOL10
RPL3 RPL7 WBP11 DDX47 GAPDH ERH PCNA SPOUT1 BRIX1 TAMM41 DDX54 SNU13 SRSF3 POLR2E IARS1 RPL18 DDX10 DPH3 BIRC5 CIAO3 DNAJC9 CKAP5 POLR2D SAE1 HNRNPH1
MED22 CENPN ATP6V1F PLK1 RPA1 CLP1 CHD4 CHCHD4 PFDN2 IMP3 GINS3 DDX56 AFG2B RPLP2 SFPQ CDC20 XRN2 TBCB RAE1 NOC3L RTCB PAK1IP1 EIF4A3 SNRNP25 BUB1B
DHX33 ATP2A2 SEC13 CDC5L LTO1 ELP3 RABGGTA COPS6 UBL5 EXOSC8 HAUS5 PPA1 PSMA7 MCM2 PDCD2 RPP14 PRPF6 ORC6 GINS1 ECD MVK PPP4C LSM7 HARS1 RPN1
RPP40 PRPF38B PPP1R12A SRSF11 EPRS1 SNW1 ACTL6A SEC61A1 TCP1 MTPAP NSF SNRPG CARS1 RPL18A MARS2 RPL5 U2AF2 NMD3 HNRNPC SMC2 H3C15 PWP2 NAA50 TUBB TRRAP
TOP3A INTS6 PABPC1 TRAPPC11 RPL14 CDC42 CTCF RPAIN NDC80 EIF3E EIF3A EIF5 MMS19 RPL35 RPA3 CPSF3 POLR3B TONSL WDR12 ALDOA FNTB RBM14 EIF3CL METTL14 CDC27
PSMC6 CDK9 SRP54 SNRPE SMG6 RSL1D1 NHLRC2 INTS3 SLC39A7 ANAPC11 HAUS4 WDR1 RPLP0 WDR55 DYNC1H1 SF3B1 RPP30 PGD LRPPRC ZNHIT2 TOP2A TTC27 ARIH1 PDCD11 MOCS3
CCT2 TXN QARS1 PRMT5 NUP43 SF3B2 EXOSC6 ATP6V0B CSTF1 METTL16 MRPL15 ALG2 WDHD1 BUD23 EIF2B3 KIF23 TARDBP PSMC3 GEMIN5 CHMP6 RAD21 PAM16 SMC4 USP36 TPX2
YKT6 POLR2G PELP1 MRPL21 ROMO1 RPS27A DNAJC11 PRC1 NUTF2 IPO7 SNAPC3 CRCP POLR1A CAPZB NOC4L RPS25 GARS1 NBAS NDOR1 INCENP TICRR PFDN6 POLR2C YRDC GTF3A
RPL13 MTBP EIF3M MED17 MRPS21 TOMM22 ATP5ME HINFP BRF2 PRPF31 EIF3I RPS8 GRPEL1 CDIPT SACM1L SNRNP35 MDN1 ELP5 MED11 MRPL43 PRIM1 IARS2 VRK1 RPS14 MFAP1
MCM6 RPS18 CDC7 ARMC7 ABCE1 CRNKL1 AK6 URM1 PMPCB NACA TUT1 SSU72 RBBP5 RPAP1 TANGO6 BANF1 AURKA TRAPPC3 TTI1 RPS28 MCM7 ALG1 ALG11 NOP9 RPS12
PSMD13 SPCS3 EXOSC5 RIC1 GPN2 DCTN5 NUS1 NUP133 COPG1 RPS15 SNRPC RPS23 ELOB THOC7 DTYMK HSPA5 ANAPC2 RPS19 CSE1L SUPT16H POLE PPP2CA USP5 MRPS23 TUBGCP4
POLD1 PSMD6 GFM1 CTNNBL1 NUP93 ELP2 ISY1 TARS2 MIS18BP1 GTF2B CNOT3 SBNO1 MNAT1 RPL31 TRAPPC4 WDR75 RAD9A RPTOR DDX41 METTL3 PMPCA PABPN1 CIAO2B DNM1L POLR3K
TRAPPC8 TUBGCP5 COPS3 CFAP298 SMN2 MRPS11 RBM8A YJU2 NAT10 INTS9 SRSF7 MRPL33 UBE2N WDR3 PYROXD1 WDR7 MED18 PCF11 GPN3 MARS1 SNAPC2 RMP64 MED4 TEN1 DHX15
NOB1 POLR2K CCNA2 CDAN1 NOL9 CPSF2 FDXR ARCN1 TBCC SEM1 MRPL16 CHMP3 NAA15 CENPW SMC3 ELP6 CLTC CWC22 SEH1L NVL RRS1 EIF5A GET1 ATR MSTO1
CCT5 CENATAC PKMYT1 BYSL PPP1R8 GSPT1 QRSL1 RPL23A FCF1 RPLP1 KTI12 PSMC1 IK SUPT6H KIN TAF6 PSMC5 MRPS24 POLR3F UTP20 MRPL57 DHPS PPIE PGS1 DCLRE1B
SCAP SNRNP70 SPC25 SON HDAC3 EEF1G ISCA2 HYOU1 EARS2 MYH9 NIFK POLR1B RPL19 SRRM1 NUP85 KRR1 GNL2 TIMM13 PTCD3 GLRX5 LSM8 MRTO4 DARS1 ELP1 GRB2
FARS2 POLR1H EXOSC2 ANAPC4 SRSF10 RANGAP1 VMA22 MRPL20 PTPMT1 MAD2L2 BOP1 GTF2E1 GTF2A2 NCBP1 PHB2 MRPL18 EIF3F MRPL10 RPL37A NPLOC4 ZBTB11 SRBD1 MPHOSPH10 DDOST EIF3G
HARS2 ILF2 RNMT TUBG1 CHMP5 OIP5 RBM39 PRELID3B PPP1R7 UFM1 NELFA PPAN LSM6 RFC5 PSMD2 HSPE1 RPP25L BANP TBL3 EIF6 CCND1 RPL26 FOXD4 SUPT5H COPS2
CFL1 RTRAF MRPL35 RAD51 WARS1 VIRMA PMF1 HMGCS1 SENP6 SYF2 URI1 UFD1 LARS2 NRDE2 COPS4 TTK NOL6 HSPD1 RPE DDX51 RPF2 EIF2B1 MRPS6 CHAF1A POLR2H
TAF5 RPL17 TBCD EFL1 THOC1 ATP6V1G1 POLR3E TERF2 ATP5F1B SNRNP27 CCT8 TOE1 GTF2H4 TNPO3 NOP14 RPS3A CHCHD1 AFG3L2 PSMD3 POLRMT PNPT1 PKM RBBP6 ATP5F1C UTP3
EXOSC4 NRF1 CDT1 SMARCB1 CNIH4 MRPL41 DHX8 POP1 ATP5F1E TMA16 CMTR1 LSM3 EWSR1 RPS5 GEMIN6 UBE2L3 NCAPD3 INTS4 EIF3D CYB5B TSPYL5 ZMAT5 NDUFS5 MED6 INTS5
TUBGCP3 RPRD1B SKIC8 DR1 PSMG2 FBXO5 CYC1 ACIN1 SART3 TWNK POP7 COX17 EXOSC10 PRPF4 AQR TBC1D3H KIF18A SF3A3 RBM48 NHP2 NXF1 IPO13 COPZ1 CENPK TSEN54
CINP MRPS26 MRPS5 ACTR6 TAF10 TRAIP VARS2 MRPL55 RBM17 MRPS14 RFT1 PPIL4 SLU7 PSMB6 GOSR2 SAP18 EIF2B4 PSMG3 DOLK PREB MAT2A LETM1 MFN2 WDR24 HAUS6
SHQ1 AHCTF1 MED7 STX5 FARSA SYMPK EEF1A1 MRPL39 RAC1 MRPS34 PAXBP1 EIF3B UPF2 MLST8 NAPA ST20-MTHFS MRPL49 AARS2 MCM4 NRBP1 HYPK DDX21 KANSL3 FAM25G EXOSC1
CTDP1 VPS13D POLR1E ALG14 DICER1 MRPS12 COPE ERCC2 PGAM1 CRLS1 SNAPC4 ILF3 HNRNPL NUBP1 DNM2 CSTF3 UBA5 RBM19 PES1 MCMBP RCL1 GBF1 GET3 MRPL38 AQP7
GTF2H1 EP400 TOP1 RIOK2 CHORDC1 MAD2L1 PPP1R10 MRPS16 DCTN6 INTS8 NDUFAB1 SF3B6 VPS28 ATP6V1C1 UBE2I SARS2 SLC7A6OS HSCB ATP6V1E1 GINS4 NUBP2 TMEM258 RRP1 EFTUD2 UTP23
PSMD1 TFAM CUL2 DIS3 NUCLEOLIN GPHRA ACTR8 RAD51D DDX18 MBTPS1 PSMC2 MRPL17 POLR2F CIAPIN1 MRPL53 EXOSC7 TTI2 MRPL14 MICOS10 DHX9 RPL38 PRORP MRPS9 PSMB1 MRPL12
SRP72 EMC3 RPP38 SGO1 DMAP1 VARS1 STRAP RPS7 METTL17 COPS8 MRPL32 HNRNPM UQCRH PLK4 DDX42 GRWD1 TAF2 SRFBP1 TAF7 PIK3C3 METAP2 MRPL4 PHB1 SNRPD3 GTF3C6
CHMP7 ACTR1A EBNA1BP2 CDCA5 SCD PPIL2 PLRG1 UBA2 ZNF830 VHL HNRNPU LTV1 PSMB7 IPO9 CCT6A POLA2 TMED7 RARS2 SNUPN TPT1 PSTK ACTR2 PSMG1 CTU2 RRN3
SMG1 XPO5 NCAPD2 SKP1 ESF1 KCMF1 SNF8 LARS1 NAE1 NAA20 SAP30BP MED20 TIMM9 CHERP H2BC11 DNAAF10 RPA2 ADAT2 MIS12 ELAC2 EIF3H RPS27 SRP9 CENPA BRD4
CDC40 PSMD11 YME1L1 TXNRD1 MVD TSG101 RAB6A SART1 KDM8 ACTR10 PPP1R15B RUMY2 RBBP4 FXN PCID2 DDX24 TTC4 NELFCD MED26 TFB2M UBIAD1 SNRPB2 RPL6 ZBTB35 ARFRP1
METAP1 UBA52 MED9 NSA2 NOLC1 MRPS25 TRAPPC5 POLR3C MRPL36 AFG2A GPS1 EIF4E CAP1 DAP3 LSG1 ZNHIT6 ATP5F1D PTPN23 RAB18 TBCA RRP7A INTS14 THG1L RPL36 RPL15
INTS7 RBM28 DDX59 GMPPB SEPSECS PPRC1 NDC1 CNOT9 SMNDC1 AGAP6 CTDNEP1 TIMM23 SASS6 SRSF1 PPP1R2 EIF4G2 JAZF1 C1QBP COA7 DOHH RPS21 AGAP5 RGP1 NDUFS8 ANAPC1
AKIRIN2 CCDC86 ZNHIT3 SMG5 THOC3 KRI1 NOL11 UBE2M CDC73 ANKRD20A2P MRPL13 FMC1-LUC7L2 PTBP1 MED28 RGPD6 MRPS18B NOL12 ZC3H8 CYCS UTP18 NUP205 HJURP GNB1L EIF2B5 BORA
BRAT1 DDX20 ZNF207 HIRA RPL36AL PTK2 MCM3 DDX27 TOMM40 DDX11 MRPS2 RBMXL1 MRPS22 TAF1A DSN1 UFL1 POLD2 EMC7 INTS1 TELO2 TFIP11 U2SURP POLG GTF3C5 DCTN3
TOPBP1 NDUFS1 CCNK TLN1 RFC4 INTS15 RTF2 PELO NLE1 IBA57 WARS2 ATP5MF OPA1 TPRKB NCAPG2 NUP160 CUL1 WTAP FOXF1 CENPP TXNL4B UBC MRGBP FASTKD5 RIOK1
FIP1L1 COG3 ACTB DDX23 RPL7L1 COX5B PRPF40A USPL1 MRPL45 USP37 UQCRC2 GTF2E2 NUP54 RARS1 RPAP2 TAF8 UTP11 CDK2 POLR1F MRPL34 CACTIN XRCC3 ATP6V1D NUP107 GET4
TRPM7 CDC6 MTG2 SPCS2 TFB1M ORC5 VPS51 HECTD1 POTEG COA6 ZBTB17 TMED2 ESS2 PWP1 MYBBP1A LSM11 EMC1 GTF2A1 MRPL9 NUP98 TRMT5 SNIP1 STX18 CNOT1 UBA3
COQ4 TERF1 PDAP1 RMI1 HMGN2 PRPF3 MAX CTC1 WNK1 VMP1 NR2C2AP KAT8 IPO11 CENPT RPN2 NCAPH2 WDR70 MCM3AP NPAT CMPK1 NDUFAF1 SKP2 MRPL46 HSPA14 NOTCH2NLA
AAMP ORC3 TP53RK POLR3D HSPE1-MOB4 POT1 GNL3 PSMD12 SRP68 TIPIN BARD1 TAF12 EMC4 PI4KA H2BC13 MRPL24 NFYC YBX1 RNPS1 THOC5 SNRNP40 HSD17B12 MEPCE CTR9 SFSWAP
UPF1 HMGCR CCNH EIF1 MRPS27 RBBP8 CHTF8 MIPEP MRPL40 TPR CEP131 SLC25A26 SEC61G NUP155 ZWINT MRPS18C BNIP1 NOPCHAP1 ZCRB1 RNF4 BRF1 ENO1 PFDN1 NCAPH EIF3J
ATP5PB RPL28 ABCF1 ANAPC5 H3C13 ZNG1B BDP1 MRPL48 PPP6C ATP5F1A SAMM50 CDK6 HMGB1 PDCD6IP PET117 CPSF6 MRPL22 NDUFB4 DCTN2 ANAPC13 NUP88 RHEB DNAJA3 RPF1 TOMM20
C1D SMC6 RPL34 MRPL28 CEBPZ NARS2 SPDL1 EIF4G1 POLG2 POP4 FAM86B1 EEFSEC PPP4R2 NDUFC2 TEX10 PTPN11 NOL7 EEF2KMT GTF3C4 TMX2 ATL2 TCOF1 MRPS10 PDPK1 SRF
TAF1D CCDC174 ATP6V1H NUP62 MRPS31 MRPS18A ZSCAN20 TIMM44 GPX4 POU5F1B SSBP1 MRPL3 ORC1 ZNFX1 SRP19 SLC35B1 GTF2H2C VPS18 RPS2 C3orf38 MED1 RPSA MRM2 VMA12 SPRTN
MTG1 UQCRFS1 NDUFB8 PTPA TRUB2 MRPL2 WDR33 RCC1L LSM4 EAF1 TRMT10C TMED10 SEC23IP NAA25 UBAP1 HEMK2 COX6C CSNK1A1 TSEN2 729574 THAP11 SPDYE1 EXOSC3 ELP4 NDUFB3
HEATR3 DPH6 NPM1 UTP25 NBEAL1 LSM10 UBALD1 GTF3C1 KRABD5 NSUN4 NSMCE3 ZCCHC9 DRAP1 COX7C GAR1 GEMIN4 YEATS4 TGS1 CCNB1 COG2 HAMP SMARCE1 USP8 TRIT1 UQCRC1
LSM5 RPL30 OXA1L ZNF254 IFITM3 CUL3 MTRF1L OTOP1 COX5A MOG PNO1 BCLAF1 TRMT61A H2BC4 DPH1 TAF1B COP1 CRKL PNKP UNC50 WDR73 IFITM2 TKT H2AC20 ITGAV
EIF5B SURF6 E4F1 EXOC5 PMVK H2AC12 NDUFA6 FOXK1 VPS45 YPEL5 RNASEH2C LINC03124 ZNF236 DNAJC8 NDUFAF7 POGZ ZNF559 NDUFS2 SETD1A ISG20L2 PPARGC1B NDUFAF3 BUB1 ADNP THAP12
PIK3R4 RPUSD4 INS NDUFA2 USP10 PAF1 TSEN34 PPP1CB TEAD1 ADAR USP39 MRPL19 TRMT6 GTF3C2 TPI1 GFER NOC2L RAD51C GOLGA6A MTERF4 LARP1 LIN52 URB2 COG4 SNRNP48
WDR25 CDC37 DARS2 NUDC XRCC5 NFYB ELL PRKRA MRPL37 FTSJ3 PHAX TSFM WBP1L GOLGA8K PSMC4 STRN MED19 ERCC3 MRPL23 RBAK-RBAKDN ILK CDK11A C9orf78 SOD2 NOP53
DNLZ MAGOH GJA3 GALP VPS41 GEMIN7 ELOC COX15 MAPKAP1 RHOQ MRPL30 PPIH CTU1 CAMLG HAUS3 STN1 EMC2 TTC1 LENG8 NUMA1 UFSP2 MRE11 TUBB8 RTEL1 MRPS7
KRTAP5-7 INO80 WDR46 GOLGA8R AASDHPPT ALYREF HSF1 INTS10 MYADM BUD13 PPIL1 ZFC3H1 NKAPD1 AP2M1 ARGLU1 H2BC14 LCE1C CENPH DHX36 PTCD1 BCAR1 ORC4 DHX16 SRPRB SYT1
TFDP1 MED10 PFDN5 ITGB5 PNN NDUFB10 RTF1 SREBF1 ZRANB2 RAD17 KLC2 UBE2G2 NEMF EPN3 PRDM10 PRPF39 CCS BAP1 RCOR1 NDUFB9 ATAD3B NCKAP1 CEP43 NELFE GGTLC2
ZNF217 TTF2 OSTC GTF2F2 YTHDC1 AURKAIP1 DIMT1 DPH2 ATRIP NUP214 OR4F4 RNH1 BRD2 SUCO DNTTIP2 TAPT1 EIF5AL1 CARS2 RRP15 NDUFAF8 MRPL51 MRPL44 TSLIG3B KAT5 REV3L
LIN9 TUBGCP6 SLC39A5 GMNN PHF12 SUGT1 RNF8 KIF14 MRPL50 LIMS1 NUDT4 PARS2 CTAGE9 PPP1CA TMED8 CCDC59 PRRC2A NDUFB6 MRPS35 RAB1A TBCE OLFML3 GTPBP10 PLEKHG3 NGDN
CNN2 CLSPN ARPC4 MRPL27 YAE1 DDX1 GTF2H3 MKNK1 VEZT NAF1 NDUFA8 INTS13 CENPL TPP2 ADAT3 SLC25A3 RICTOR FAF2 TIPRL UROD COQ7 UNC45A EFR3A GPI EIF2S2
CEP192 ING3 WSCD2 PITRM1 COX19 SEC16A STIL CWF19L2 KNL1 OR1J1 ALG1L1P YJU2B XRCC2 H2BC6 ZNF492 ANAPC10 H2AC4 SUDS3 TMEM82 TUBA1C SDAD1 TRAPPC13 KRAS TIMCC RPL17-C18orf32
ATP2C1 WAC SMC5 LRRC37A3 CFD RTTN MRPL1 NUBPL COG8 EXOC3 RBM42 COQ2 GLRX3 TAF4 PPIA EXOSC9 NBPF11 SUPT4H1 WDR83 UTP6 MRPS28 FERMT2 ZFP69B THOC6 SLC9B1
PRAMEF17 CXCL14 EIF4B ODR4 ZNF622 NDUFA11 DDX6 PPM1E EIF3L CHGA ZW10 TRPV3 OR5K2 ANAPC15 MCM10 PDE4DIP DNAJB6 ZNF335 ZFP90 RAB1B MIOS MIMS1 PRKRIP1 ARID3A PRAMEF6
SFR1 CLPB PLA2G10 CCNC H2AX COX10 NSMCE1 AKIRIN1 ARPC2 SDHD TSLIG1 TAF6L NPB ADRM1 IFT70A FDPS UQCC2 SNAP29 METTL1 CCT7 MZT1 TMEM184A SIN3A CHMP1A DPH5
SLC4A7 MRPL42 UQCRB RPS10 C19orf53 FNTA PSD4 INTS2 DIDO1 DUSP11 OSBP DCTN4 NOL8 FKBP3 ETFB ANKRD49 MAU2 GLE1 PSME1 RANBP2 DET1 MRPS30 RPL41 AHCYL1 SDHAF2
GOLGA6L1 ACTG1 SNRPA FCGR1BP NFRKB NBPF3 GSTT2B SLBP SEPHS1 CIT MED21 PDE12 GAK CHLSN FOSL1 DHX35 C1orf216 GPATCH1 RPL13A SEC63 RSRC2 ZNG1E KRT10 ABT1 GABPA
SUMO2 BRCA2 OR8D1 TMSB10 TICAM2 OR6F1 H2BC3 CEBPB INO80B CBFB CTPS1 ZC3H10 GTF3C3 YEATS2 SCAF4 COX4I1 VPS33A TUBA1B NGRN ATXN7L3 DDX46 PPA2 RNF14 GFM2 CCDC78
METTL23 GATC SRRM2 ZNG1C CWC27 LAMTOR2 BCAN SLC3A2 LSP1 ZMYND8 PDCD7 SLC7A5 RNF20 RPAP3 BCS1L UQCRQ BCCIP SDC1 COXFA4 RPS19BP1 TBC1D20 SERBP1 TNNT2 ABCB10 CENPE
WHAMM PYM1 AHCY RANBP3 C19orf25 PDS5A MRPL54 KIF2C PSMD8 CPD PRPF18 GEMIN2 SET DSCC1 GOLGA6L6 ATP5PF HAUS2 NSL1 NPIPA1 TIMM29 TUBB1 BTF3 NASP DSCR4 NUP35
SYVN1 CSDE1 ZNF593 DENR COX11 HAUS8 NDUFB2 TEPSIN ATP5MG DNMT1 DDI2 NDUFV1 PALM2AKAP2 SLC31A1 DOCK7 HLA-C EXOC4 DLG1 TFRC CNIH1 ZC3H18 TACC3 TRAPPC2L MEX3A NDUFA9
TEDC1 VCL NDUFV2 PARN KANSL2 COASY C12orf76 SKA3 CPOX CCNL1 SDHC DERL2 UFC1 BRCA1 ICMT NFE2L2 BCAS2 MTERF3 ZNF407 COG1 WDR36 GRSF1 ARF4 GABPB1 ANLN
CACNB3 ZNF317 FAM229A EXT2 PPY ZNF574 OR1D2 CDC26 ITGB7 IYD AMY2A RGPD2 MRPL47 BMPR1A SETDB1 GLMN HS6ST1 FOXRED1 MYO1H PFN1 HSPA13 AP2S1 MALSU1 HNRNPF OR2T3
PPP1R11 PTMA NFKBIE PRODH GTF2H2 H2BC18 DPY19L2 ADSL C11orf68 MED29 TADA3 PPIAL4D PPP2R3C SLC35B2 OR1J4 CEP55 FKBPL MRPL11 COX6B1 HAX1 NPM3 RPL29 TIMMDC1 STON1-GTF2A1L TUBA1A
ATP5PO FIS1 TNFAIP2 MRPL58 OR4K1 OR11H1 PCNX3 VWA1 COX16 KRTCAP2 GATB NOM1 SAP130 ERAL1 CTDSPL2 SMG7 AATF CCDC9 MST1 RBSN PNISR SLC33A1 SEC62 FGF10 NBPF15
CUL7 CDK4 RPIA PFDN4 KRTAP9-4 NDUFS3 NDUFA10 HGS CPNE7 KATNB1 YY1 PUS3 UQCC3 MCRS1 SRPRA BAMBI STUB1 SEC61B PYGM IMMT KIF18B NSMCE2 LURAP1L DHX30 TRIM49C
RABIF ARPC3 VPS72 NDUFB7 TBC1D3B RNF168 CEP68 SLC39A10 NPEPPS ERVW-1 SRRT BIRC6 NFE2L1 EEF1B2 SRCAP EDAR TBP NUFIP1 DPF2 BCL2L1 SURF4 ICE2 NDUFA3 TNFRSF8 HECTD2
DBF4 TUSC3 ARRB1 RPUSD3 VPS4A ZC3H11A IRF1 SUGP1 TUBB3 VPS16 SLX9 TM7SF2 COG7 GPX5 UQCR10 NCOA4 INTS12 EXOC1 TGFB1I1 NAPG H2AC18 UBE2H ANGEL1 SRSF6 DPPA3
SLC2A1 POLR1G WBP1 JTB KIF20A DDTL ARID1A WRAP53 JMJD6 ALG8 PDSS1 MGAT1 CENPS SGF29 DDX28 LIN54 BTBD9 GADD45GIP1 AP1G2 AHR CIRSR RNF40 KCNK4 SLC7A8 HOXD13
CTBP2 ARGFX SDHB ELOA3BP BAZ1B MCAT COA5 TSC22D2 FBLIM1 ZNF133 H2AC14 OR10Z1 CCAR1 FURIN ATP5PD PDCD6 ZC3HAV1 RIF1 AGO2 IDH3A KIFC2 NAA40 ABHD11 ACTR3 FASTKD4
EHMT1 CKS1B DHFR SCNM1 BEND3 PALB2 ZFP69 TMCO6 PMM2 ZNRD2 KCTD10 OXSM BRD1 PABPN1L MET IFNLR1 UQCC1 SGPP1 XRN1 ZC3H3 FAM32A SSB SLC25A28 MTX2 GSDMA
RIPK3 COQ5 NSD1 HNRNPA2B1 OR4M2 TRNP1 PAPOLA SPRR2F EEF1E1 ANKRD11 VDAC1 SMUG1 H2BC21 SP3 MTCH2 TAF3 PRCC OGFOD1 CEP85 TMEM127 UCHL5 MYCBP E2F6 CXXC1 CYFIP1
FGFR1OP2 ASB4 CENPC AIP H3-3A GNB2 VPS54 STRIP1 CADM4 CDC25B DGCR8 ALG12 NUP153 CHCHD2 GOLGA6B ACTR5 EXOC2 RRP9 POLE3 CENPX RNASEH2A KRTAP5-9 LIPT1 DDX19A CWF19L1
TIMM22 RUNX2 NDUFAF4 PSAT1 NOA1 UVRAG MOGS CCND3 ARHGAP11B SLIRP CCDC137 OR2M3 KPNA6 DPM1 PARL CCDC85B ST20 ACO2 TTF1 PIP5K1C

Cells: SF295 (Glioblastoma Cell Line)
Setup: Timecourse, 21 Days
Phenotype: cell proliferation
